Organism: Mus musculus
Source: Enrichr library SysMyo Muscle Gene Sets
Set type: genes differentially expressed in disease samples or models against controls
Resource: http://sys-myo.rhcloud.com/

Up-regulated or higher (147):
Adgrf5, Gpx3, Xdh, Gsta3, Slc3a2, Tmem38b, Ptp4a1, Neat1, Net1, Hint3, Srp68, 2310010J17Rik, Nfkbia, Cenpp, Pim3, Eef2k, Acss1, Fam107a, Btg2, Ints4, Atg101, Retreg1, Akap8l, Serpinb6b, Ankrd1,
Pkp4, Nrap, Comt, Pink1, Amotl2, Lad1, Pth1r, Cnksr3, Acox1, Tacc2, Cyp2d22, Ndrg2, Nr4a1, Plin4, Ephx1, Sqstm1, Inafm1, Abcc8, Ddrgk1, Rhobtb1, Asrgl1, Abca6, Acad12, Zfp810, Ftsj3,
Nr1d2, Aox1, Inmt, Tspan4, Pla2g12a, Shld1, Tmtc1, Trim54, Zfp938, Supt5, Hsbp1l1, Rabac1, Sult1a1, Hmgcs2, Lmod2, Ttc12, Slc25a28, Tmem245, Drap1, Dcxr, Ca4, Fmo2, C230035I16Rik, Cnksr1, Scx,
Tsr3, Psmd4, Snhg8, Pir, Ddx1, Map3k6, Spa17, Mt1, Cry2, 1810044D09Rik, Plscr1, Gabarapl1, Tent5a, Nucleolin, Per1, Tcf23, Cdk5rap3, Ddit4, Atg13, Sugp1, Igfbp3, Pmm1, Nmral1, Cutc, Taf5,
Tfdp2, Mylip, Ddx24, Idh2, Ppp1r15a, Thbs2, Trim63, H4c8, Optn, Tns1, Myom2, Snhg6, Plcd3, Galnt15, Chil3, Fbxo31, 1700007L15Rik, H1f2, Ofd1, Nsun2, Gm20632, Ier3, Abcb1a, Slc25a34, Dbp,
Myh14, Usp2, Ddx59, Atf3, Ufl1, Nmrk2, Ccn2, Adss1, Ifit1bl1, Arih2, Gnmt, Uqcc5, Ankrd33b, Eif4ebp1, Calr3, Gstm1, Ccrl2, Myh7, Cirbp, Spata24, Ptgds, Nqo1

Gene list: MGS923 Murine age7wk heart doxycycline treated v WT GSE23598
Study: GSE23598
